Organism: Homo sapiens
Source: Enrichr library LINCS L1000 Chem Pert
Set type: genes differentially expressed after treatment with a drug or compound
Resource: https://clue.io/

Up-regulated or higher (160):
ABHD14A, ACKR3, ADAMTS1, ADCY1, ADIRF, ALDH5A1, ALDOA, ALG13, AMFR, ANOS1, AP2M1, APOLD1, AQP1, ASMTL, ATF3, ATP2B1, ATP6V1A, BAG1, BBLN, BEX1, BSCL2, BSG, CADM1, CCN2, CD47,
CD9, CDH6, CFI, CKB, CLDN3, CLU, COLEC12, CTSC, CTSO, CTSS, CTTN, CXADR, CYP1A1, DDOST, DRC9, DST, EGFL6, EGR1, EID1, EIF5A, ENPP1, ENPP2, EPB41L3, EPCAM, ERAP1,
F12, FGF13, FHL1, FILIP1L, FIS1, FOLR1, FOSB, FRY, GADD45B, GATAD1, GDE1, GNB2, GPM6A, GPNMB, GPX3, GRN, GSN, GUCY1B1, GUK1, GUSBP3, HEXB, HLA-C, HLA-DPA1, HLA-DQA1, ICAM1,
IDS, IFI27, IFI30, IFITM1, IFITM3, IFT57, IGFBP3, IL1R1, ISCA1, ISYNA1, ITPR1, JUND, KLF9, LAMP2, LAMP3, LOC339290, MAMLD1, MAN2B1, MAOA, MBOAT7, MET, MLF2, MT1E, MXI1, MYLK,
NAPA, NMU, NPTX2, NR4A1, NR4A2, NTS, NUCB1, P4HTM, PAK1, PCOLCE2, PDK4, PDZK1, PECAM1, PLD3, POLR2E, PPIB, PRKAR2B, PRKCI, PRR7, PSENEN, PSMB9, PTGS1, R3HDM4, RAB11FIP1, REEP5,
RELN, RETREG1, RGS5, RHOB, RHOQ, RPL31, RRAD, RTN1, SCARB2, SELENOP, SERPINA1, SH3GLB2, SLC25A5, SLC6A8, SNX10, SPARCL1, SRPRA, STC1, SYBU, SYNGR2, TGFA, TM7SF2, TMBIM6, TMEM259, TMEM47,
TMSB15A, TMT1A, TNFSF10, TPP1, TSPAN7, TXN, TXNL4A, WIF1, XYLT1, ZNF331

Down-regulated or lower (122):
MPRIP, CEACAM1, UBE2C, IDI1, CBR3, NOL11, RGS2, SNX5, JCHAIN, ARMCX6, MBOAT2, TIMM9, PANK2, PLPP3, MARCKS, GPX2, ADO, CDC25B, HPGD, TCN1, S100A12, SMC4, MARCKSL1, CDK1, PI3,
S100A9, S100A8, LTF, ITPKB, AUTS2, SRGN, MUC5B, SCGB2A2, ZFP36L1, CCNA2, S100A7, ARHGEF18, SNRPB2, ZMYM2, TRAPPC3, CDC20, GPATCH8, FOXO1, ATP1B1, ZNF185, PTX3, MTERF3, CEACAM6, PACSIN3, USP1,
TXLNA, CASP7, KRT23, CD164, POLE2, PNP, USP22, SPRR1B, GABRP, GINS1, IVNS1ABP, RIN2, SPRR1A, CEACAM5, HSD17B2, CHI3L1, SNRPB, RAE1, SERPINB2, SERPINE2, FERMT1, TFAP2C, YTHDF1, DUSP4, CHORDC1,
PLIN2, HSPH1, KRT6B, CX3CR1, SFN, SLC7A11, CDKN3, HSPA8, MALL, HNRNPL, KRT15, CA12, KRT7, AKR1B10, SERPINB5, GARRE1, CD24, MAVS, CCNB2, SOX9, S100P, PUF60, DNAJB1, TUBA4A, LUM,
KRT81, BASP1, SNAI2, COL5A1, NOP56, GCH1, ATMIN, PCLAF, NSFL1C, PSMG1, PCNA, TMEM41B, ACBD3, BTG1, TFF2, KRT14, DLGAP5, COL1A1, PLK1, RAB22A, IDH3B, NUP62

Gene list: LJP008 PC3 24H-CGP-60474-0.37
